# dizocilpine-2069

Organism: Homo sapiens
Source: Harmonizome dataset CMAP Signatures of Differentially Expressed Genes for Small Molecules
Set type: small molecule perturbation
Association: gene-small molecule associations by differential expression of gene following small molecule perturbation
Measurement: gene expression by microarray

Increased expression (100):
- TRPC1 (transient receptor potential cation channel subfamily C member 1)
- PDCD6 (programmed cell death 6)
- PEX26 (peroxisomal biogenesis factor 26)
- BCKDHB (branched chain keto acid dehydrogenase E1 subunit beta)
- BCL11B (BCL11 transcription factor B)
- DELE1 (DAP3 binding cell death enhancer 1)
- RRN3 (RNA polymerase I transcription factor RRN3)
- CPS1 (carbamoyl-phosphate synthase 1)
- PCBP2 (poly(rC) binding protein 2)
- DTX2P1-UPK3BP1-PMS2P11 (DTX2P1-UPK3BP1-PMS2P11 readthrough, transcribed pseudogene)
- MCCC2 (methylcrotonyl-CoA carboxylase subunit 2)
- WBP4 (WW domain binding protein 4)
- WDR1 (WD repeat domain 1)
- KCNMA1 (potassium calcium-activated channel subfamily M alpha 1)
- SNAP23 (synaptosome associated protein 23)
- HSPG2 (heparan sulfate proteoglycan 2)
- DHRS2 (dehydrogenase/reductase 2)
- CCL20 (C-C motif chemokine ligand 20)
- TRAPPC2 (trafficking protein particle complex subunit 2)
- PCIF1 (phosphorylated CTD interacting factor 1)
- SETDB1 (SET domain bifurcated histone lysine methyltransferase 1)
- FCMR (Fc mu receptor)
- HOOK1 (hook microtubule tethering protein 1)
- GGA2 (golgi associated, gamma adaptin ear containing, ARF binding protein 2)
- RUNX3 (RUNX family transcription factor 3)
- ANKFY1 (ankyrin repeat and FYVE domain containing 1)
- SUGP1 (SURP and G-patch domain containing 1)
- BRD4 (bromodomain containing 4)
- DDX3X (DEAD-box helicase 3 X-linked)
- SOS2 (SOS Ras/Rho guanine nucleotide exchange factor 2)
- ARHGAP26 (Rho GTPase activating protein 26)
- NPM3 (nucleophosmin/nucleoplasmin 3)
- HSD17B8 (hydroxysteroid 17-beta dehydrogenase 8)
- RAB6A (RAB6A, member RAS oncogene family)
- SLC20A2 (solute carrier family 20 member 2)
- TLN2 (talin 2)
- GPR17 (G protein-coupled receptor 17)
- FNDC3A (fibronectin type III domain containing 3A)
- SIK3 (SIK family kinase 3)
- GAL3ST4 (galactose-3-O-sulfotransferase 4)
- ABCC3 (ATP binding cassette subfamily C member 3)
- ATP6V1C1 (ATPase H+ transporting V1 subunit C1)
- MARK4 (microtubule affinity regulating kinase 4)
- MACO1 (macoilin 1)
- KIAA0319L (KIAA0319 like)
- MTERF4 (mitochondrial transcription termination factor 4)
- PHC1 (polyhomeotic homolog 1)
- GREM1 (gremlin 1, DAN family BMP antagonist)
- PCYT2 (phosphate cytidylyltransferase 2, ethanolamine)
- PTPRN2 (protein tyrosine phosphatase receptor type N2)
- TLK1 (tousled like kinase 1)
- TMEM53 (transmembrane protein 53)
- RARG (retinoic acid receptor gamma)
- LIG3 (DNA ligase 3)
- NHERF1 (NHERF family PDZ scaffold protein 1)
- SQSTM1 (sequestosome 1)
- SERHL2 (serine hydrolase like 2)
- IL17RA (interleukin 17 receptor A)
- IFI6 (interferon alpha inducible protein 6)
- PAPOLA (poly(A) polymerase alpha)
- PRR3 (proline rich 3)
- EML2 (EMAP like 2)
- ARAP1 (ArfGAP with RhoGAP domain, ankyrin repeat and PH domain 1)
- ETV5 (ETS variant transcription factor 5)
- PIP5K1A (phosphatidylinositol-4-phosphate 5-kinase type 1 alpha)
- OR7E47P (olfactory receptor family 7 subfamily E member 47 pseudogene)
- JPT2 (Jupiter microtubule associated homolog 2)
- TMCO1 (transmembrane and coiled-coil domains 1)
- MET (MET proto-oncogene, receptor tyrosine kinase)
- SHISAL1 (shisa like 1)
- WDFY3 (WD repeat and FYVE domain containing 3)
- GLRB (glycine receptor beta)
- DRC9 (dynein regulatory complex subunit 9)
- PTPRE (protein tyrosine phosphatase receptor type E)
- USP34 (ubiquitin specific peptidase 34)
- JHY (junctional cadherin complex regulator)
- RNFT1 (ring finger protein, transmembrane 1)
- TBC1D4 (TBC1 domain family member 4)
- LMAN1 (lectin, mannose binding 1)
- PHF7 (PHD finger protein 7)
- TSPAN9 (tetraspanin 9)
- NSD2 (nuclear receptor binding SET domain protein 2)
- RAB29 (RAB29, member RAS oncogene family)
- SH3GLB2 (SH3 domain containing GRB2 like, endophilin B2)
- KRIT1 (KRIT1 ankyrin repeat containing)
- NCOA2 (nuclear receptor coactivator 2)
- H2AC18 (H2A clustered histone 18)
- DEPP1 (DEPP autophagy regulator 1)
- FBXO2 (F-box protein 2)
- PPP5C (protein phosphatase 5 catalytic subunit)
- MRM1 (mitochondrial rRNA methyltransferase 1)
- ARTN (artemin)
- CACNG4 (calcium voltage-gated channel auxiliary subunit gamma 4)
- KCTD14 (potassium channel tetramerization domain containing 14)
- CLUHP3 (CLUH pseudogene 3)
- LIMK2 (LIM domain kinase 2)
- GRIK2 (glutamate ionotropic receptor kainate type subunit 2)
- ERN2 (endoplasmic reticulum to nucleus signaling 2)
- PSEN2 (presenilin 2)
- ICA1 (islet cell autoantigen 1)

Decreased expression (99):
- MFGE8 (milk fat globule EGF and factor V/VIII domain containing)
- RAB3A (RAB3A, member RAS oncogene family)
- ATG2B (autophagy related 2B)
- L2HGDH (L-2-hydroxyglutarate dehydrogenase)
- CLCN5 (Cl-/H+ antiporter 5)
- FSTL3 (follistatin like 3)
- ZNF862 (zinc finger protein 862)
- SMPDL3B (sphingomyelin phosphodiesterase acid like 3B)
- SLC17A5 (solute carrier family 17 member 5)
- TINF2 (TERF1 interacting nuclear factor 2)
- FAAP24 (FA core complex associated protein 24)
- ST3GAL5 (ST3 beta-galactoside alpha-2,3-sialyltransferase 5)
- FBXL15 (F-box and leucine rich repeat protein 15)
- EPPK1 (epiplakin 1)
- BDNF (brain derived neurotrophic factor)
- VPS33A (VPS33A core subunit of CORVET and HOPS complexes)
- APOL6 (apolipoprotein L6)
- PEG3 (paternally expressed 3)
- ZNF276 (zinc finger protein 276)
- SPSB1 (splA/ryanodine receptor domain and SOCS box containing 1)
- SIRT2 (sirtuin 2)
- NOP2 (NOP2 nucleolar protein)
- GUSBP3 (GUSB pseudogene 3)
- FBRS (fibrosin)
- PITPNM1 (phosphatidylinositol transfer protein membrane associated 1)
- TIMP4 (TIMP metallopeptidase inhibitor 4)
- ANXA2P3 (annexin A2 pseudogene 3)
- CLDN15 (claudin 15)
- SLC12A9 (solute carrier family 12 member 9)
- LIG1 (DNA ligase 1)
- OSMR (oncostatin M receptor)
- SLC25A28 (solute carrier family 25 member 28)
- BMP15 (bone morphogenetic protein 15)
- UBQLN4 (ubiquilin 4)
- BRPF1 (bromodomain and PHD finger containing 1)
- TUBA3C (tubulin alpha 3c)
- CST4 (cystatin S)
- H3C8 (H3 clustered histone 8)
- STIM1 (stromal interaction molecule 1)
- SYNPO (synaptopodin)
- TRMT2A (tRNA methyltransferase 2A)
- WNT5B (Wnt family member 5B)
- CDK5RAP2 (CDK5 regulatory subunit associated protein 2)
- ATP8B2 (ATPase phospholipid transporting 8B2)
- EPHB6 (EPH receptor B6)
- DLL3 (delta like canonical Notch ligand 3)
- NDE1 (nudE neurodevelopment protein 1)
- HYMAI (hydatidiform mole associated and imprinted)
- PLCG2 (phospholipase C gamma 2)
- BAK1 (BCL2 antagonist/killer 1)
- C1QTNF1 (C1q and TNF related 1)
- ARHGEF10L (Rho guanine nucleotide exchange factor 10 like)
- AAAS (aladin WD repeat nucleoporin)
- IL24 (interleukin 24)
- KATNIP (katanin interacting protein)
- CMKLR2 (chemerin chemokine-like receptor 2)
- PRR15L (proline rich 15 like)
- PPP6R2 (protein phosphatase 6 regulatory subunit 2)
- DNAJC28 (DnaJ heat shock protein family (Hsp40) member C28)
- AMT (aminomethyltransferase)
- FLCN (folliculin)
- CYP26B1 (cytochrome P450 family 26 subfamily B member 1)
- SLC1A3 (solute carrier family 1 member 3)
- PARD6A (par-6 family cell polarity regulator alpha)
- SLC25A10 (solute carrier family 25 member 10)
- SLC37A1 (solute carrier family 37 member 1)
- CCZ1B (CCZ1B vacuolar protein trafficking and biogenesis associated)
- KPTN (kaptin, actin binding protein)
- IGFLR1 (IGF like family receptor 1)
- FUT1 (fucosyltransferase 1 (H blood group))
- GMIP (GEM interacting protein)
- DUSP8 (dual specificity phosphatase 8)
- TUBA3D (tubulin alpha 3d)
- ARMC6 (armadillo repeat containing 6)
- TM7SF2 (transmembrane 7 superfamily member 2)
- SMARCAL1 (SNF2 related chromatin remodeling annealing helicase 1)
- PHACTR4 (phosphatase and actin regulator 4)
- SETMAR (SET and mariner transposase domain methyltransferase)
- DFFB (DNA fragmentation factor subunit beta)
- SUGCT (succinyl-CoA:glutarate-CoA transferase)
- LIMS2 (LIM zinc finger domain containing 2)
- ATXN2 (ataxin 2)
- NT5M (5',3'-nucleotidase, mitochondrial)
- ODF2 (outer dense fiber of sperm tails 2)
- CINP (cyclin dependent kinase 2 interacting protein)
- TEDC2 (tubulin epsilon and delta complex 2)
- FMO4 (flavin containing dimethylaniline monoxygenase 4)
- USP5 (ubiquitin specific peptidase 5)
- TRAIP (TRAF interacting protein)
- ENTPD5 (ectonucleoside triphosphate diphosphohydrolase 5)
- SLC67A1 (solute carrier family 67 member 1)
- TBX19 (T-box transcription factor 19)
- DCUN1D2 (defective in cullin neddylation 1 domain containing 2)
- YJU2B (YJU2 splicing factor homolog B)
- XYLT2 (xylosyltransferase 2)
- SLC1A5 (solute carrier family 1 member 5)
- TNS2 (tensin 2)
- HDAC7 (histone deacetylase 7)
- ACTMAP (actin maturation protease)
